Organism: Homo sapiens
Source: Harmonizome dataset Carcinogenome Chemical Perturbation Carcinogenicity Signatures
Set type: small molecule perturbation
Association: gene-small molecule perturbation associations by differential expression of gene following small molecule perturbation
Measurement: gene expression by L1000 assay

Increased expression (32):
- P4HTM (prolyl 4-hydroxylase, transmembrane)
- SRC (SRC proto-oncogene, non-receptor tyrosine kinase)
- CIAO3 (cytosolic iron-sulfur assembly component 3)
- RPP38 (ribonuclease P/MRP subunit p38)
- CARMIL1 (capping protein regulator and myosin 1 linker 1)
- PROS1 (protein S)
- MYLK (myosin light chain kinase)
- SSBP2 (single stranded DNA binding protein 2)
- LCN2 (lipocalin 2)
- HLA-DRA (major histocompatibility complex, class II, DR alpha)
- CHMP6 (charged multivesicular body protein 6)
- KLHL9 (kelch like family member 9)
- DYRK3 (dual specificity tyrosine phosphorylation regulated kinase 3)
- RRS1 (regulator of ribosome synthesis 1)
- GPER1 (G protein-coupled estrogen receptor 1)
- EPHA3 (EPH receptor A3)
- CD40 (CD40 molecule)
- LRP10 (LDL receptor related protein 10)
- EGF (epidermal growth factor)
- H2BC12 (H2B clustered histone 12)
- RAB21 (RAB21, member RAS oncogene family)
- FCER1G (Fc epsilon receptor Ig)
- CASP10 (caspase 10)
- KCNMB1 (potassium calcium-activated channel subfamily M regulatory beta subunit 1)
- MAP7 (microtubule associated protein 7)
- SNX7 (sorting nexin 7)
- MSTN (myostatin)
- CXCL9 (C-X-C motif chemokine ligand 9)
- ZNF140 (zinc finger protein 140)
- TNFRSF17 (TNF receptor superfamily member 17)
- PRDM13 (PR/SET domain 13)
- QSER1 (glutamine and serine rich 1)

Decreased expression (31):
IARS2, TLCD3A, NUP85, LDHD, PCNA, SLC7A5, PPP2R5E, CCNB2, GNAS, MAP4K4, FAIM, SLC35F2, OXA1L, IFRD2, NAT9, DPP3, CCP110, KCTD2, GLOD4, JPT1, CAB39, DHRS2, PCK2, SCAND1, CASP7,
TPGS1, ARMC1, CRYZ, COL9A1, THBS4, ARID5B

Gene list: CRCGN013_HEPG2_24H:N11
glutaraldehyde 2.42 um perturbation at 24 h in HEPG2 (Carcinogenome)
